LJP007 HT29 24H-tivantinib-10
Homo sapiens, Enrichr library LINCS L1000 Chem Pert

Set type: genes differentially expressed after treatment with a drug or compound
Resource: https://clue.io/

Up-regulated or higher (94):
ACOT9 ADORA2B AGR2 ALDH1A2 ALDH1A3 AMMECR1 ANXA2P2 AXL BAG2 BCAT1 CCN1 CCND1 CCND2 CD55 CENPE COCH COTL1 CTSL DLC1 DRAP1 DSP EDN3 EFEMP1 F3 FCMR
FHL2 FLNA FLRT2 FOSL1 FSTL1 GADD45B GALNT10 HBEGF HOMER1 HSPB8 IGFBP7 KCNK1 KIF14 KIF20A KRT18 LAMA2 LAMA3 LAMB1 LASP1 LDLR LRRC59 LRRFIP1 MACF1 MAGEA3 MAGEA6
MALT1 MAP1B MCUB MXRA7 MYBL1 NELL2 OGFOD3 PALLD PEG3 PFKP PHLDA1 PHLDA2 PLIN3 PODXL PPOX PRSS23 QSOX1 RABEP2 RRAS2 S100A2 SCG5 SDC2 SERPINA5 SFN SLC39A8
SLC7A11 SOAT1 SRPX STK17A STX1A TAX1BP3 TBC1D8 TGFBI TIPARP TMPRSS3 TNFRSF12A TOM1L1 TP53I3 TUBA1A TUBB2A UPP1 VDAC1 YARS1 ZNF91

Down-regulated or lower (91):
- ADGRE5 (adhesion G protein-coupled receptor E5)
- AKR1C3 (aldo-keto reductase family 1 member C3)
- ALDH6A1 (aldehyde dehydrogenase 6 family member A1)
- ANK3 (ankyrin 3)
- AQP1 (aquaporin 1 (Colton blood group))
- ATP1B1 (ATPase Na+/K+ transporting subunit beta 1)
- ATP6V1A (ATPase H+ transporting V1 subunit A)
- BHLHE41 (basic helix-loop-helix family member e41)
- CAPN3 (calpain 3)
- CCNE2 (cyclin E2)
- CCNG2 (cyclin G2)
- CD24 (CD24 molecule)
- CD74 (CD74 molecule)
- CDK1 (cyclin dependent kinase 1)
- CHEK2 (checkpoint kinase 2)
- CLDND1 (claudin domain containing 1)
- COBLL1 (cordon-bleu WH2 repeat protein like 1)
- COPS7A (COP9 signalosome subunit 7A)
- CTSK (cathepsin K)
- CXCL10 (C-X-C motif chemokine ligand 10)
- DCN (decorin)
- DDC (dopa decarboxylase)
- DEPP1 (DEPP autophagy regulator 1)
- DNAJA3 (DnaJ heat shock protein family (Hsp40) member A3)
- DNAJB1 (DnaJ heat shock protein family (Hsp40) member B1)
- DNAJB9 (DnaJ heat shock protein family (Hsp40) member B9)
- DTL (denticleless E3 ubiquitin protein ligase adapter)
- DUSP6 (dual specificity phosphatase 6)
- EIF5A (eukaryotic translation initiation factor 5A)
- FAR2 (fatty acyl-CoA reductase 2)
- FIS1 (fission, mitochondrial 1)
- FZD7 (frizzled class receptor 7)
- GINS1 (GINS complex subunit 1)
- GLS (glutaminase)
- GLUL (glutamate-ammonia ligase)
- HADH (hydroxyacyl-CoA dehydrogenase)
- HBB (hemoglobin subunit beta)
- HES1 (hes family bHLH transcription factor 1)
- HILPDA (hypoxia inducible lipid droplet associated)
- HLA-DPA1 (major histocompatibility complex, class II, DP alpha 1)
- HLA-DRA (major histocompatibility complex, class II, DR alpha)
- HOXA10 (homeobox A10)
- HPGD (15-hydroxyprostaglandin dehydrogenase)
- HSPA1A (heat shock protein family A (Hsp70) member 1A)
- IDH1 (isocitrate dehydrogenase (NADP(+)) 1)
- IFI44L (interferon induced protein 44 like)
- IFI6 (interferon alpha inducible protein 6)
- IFITM1 (interferon induced transmembrane protein 1)
- IGF1R (insulin like growth factor 1 receptor)
- KANK1 (KN motif and ankyrin repeat domains 1)
- KCNJ2 (potassium inwardly rectifying channel subfamily J member 2)
- LOC339290
- MAGED1 (MAGE family member D1)
- MBP (myelin basic protein)
- MEF2C (myocyte enhancer factor 2C)
- MELK (maternal embryonic leucine zipper kinase)
- MSH6 (mutS homolog 6)
- MTHFD2 (methylenetetrahydrofolate dehydrogenase (NADP+ dependent) 2, methenyltetrahydrofolate cyclohydrolase)
- NET1 (neuroepithelial cell transforming 1)
- NFKBIA (NFKB inhibitor alpha)
- NUSAP1 (nucleolar and spindle associated protein 1)
- PCK1 (phosphoenolpyruvate carboxykinase 1)
- PCLAF (PCNA clamp associated factor)
- PLAT (plasminogen activator, tissue type)
- PRKCD (protein kinase C delta)
- PRKCI (protein kinase C iota)
- PTP4A3 (protein tyrosine phosphatase 4A3)
- PXMP2 (peroxisomal membrane protein 2)
- RAPGEF5 (Rap guanine nucleotide exchange factor 5)
- RGS2 (regulator of G protein signaling 2)
- RNMT (RNA guanine-7 methyltransferase)
- RRM2 (ribonucleotide reductase regulatory subunit M2)
- S100A8 (S100 calcium binding protein A8)
- SCARB2 (scavenger receptor class B member 2)
- SERINC3 (serine incorporator 3)
- SLC17A3 (solute carrier family 17 member 3)
- SORT1 (sortilin 1)
- SOX4 (SRY-box transcription factor 4)
- STMN2 (stathmin 2)
- SULF1 (sulfatase 1)
- TMPO (thymopoietin)
- TMSB15A (thymosin beta 15A)
- TNFSF10 (TNF superfamily member 10)
- TNS3 (tensin 3)
- TOMM70 (translocase of outer mitochondrial membrane 70)
- TOP2A (DNA topoisomerase II alpha)
- TRIB1 (tribbles pseudokinase 1)
- UBE2A (ubiquitin conjugating enzyme E2 A)
- UBE2C (ubiquitin conjugating enzyme E2 C)
- UGT2B28 (UDP glucuronosyltransferase family 2 member B28)
- VCAM1 (vascular cell adhesion molecule 1)
